Organism: Homo sapiens
Source: Enrichr library LINCS L1000 Chem Pert
Set type: genes differentially expressed after treatment with a drug or compound
Resource: https://clue.io/

Up-regulated or higher (79):
- ARL4C (ARF like GTPase 4C)
- RNH1 (ribonuclease/angiogenin inhibitor 1)
- OLFML2B (olfactomedin like 2B)
- ALX3 (ALX homeobox 3)
- DNASE2 (deoxyribonuclease 2, lysosomal)
- DNAJC9 (DnaJ heat shock protein family (Hsp40) member C9)
- ZC3H13 (zinc finger CCCH-type containing 13)
- CCHCR1 (coiled-coil alpha-helical rod protein 1)
- PHGDH (phosphoglycerate dehydrogenase)
- STX1A (syntaxin 1A)
- CAPZA2 (capping actin protein of muscle Z-line subunit alpha 2)
- ADSL (adenylosuccinate lyase)
- CCDC59 (coiled-coil domain containing 59)
- AAK1 (AP2 associated kinase 1)
- EDEM3 (ER degradation enhancing alpha-mannosidase like protein 3)
- FOXM1 (forkhead box M1)
- ADH5 (alcohol dehydrogenase 5 (class III), chi polypeptide)
- EIF4B (eukaryotic translation initiation factor 4B)
- CCR9 (C-C motif chemokine receptor 9)
- ATP6V0C (ATPase H+ transporting V0 subunit c)
- FOXC2 (forkhead box C2)
- ADARB1 (adenosine deaminase RNA specific B1)
- ZNF821 (zinc finger protein 821)
- ARHGAP33 (Rho GTPase activating protein 33)
- LRFN4 (leucine rich repeat and fibronectin type III domain containing 4)
- KCNN4 (potassium calcium-activated channel subfamily N member 4)
- DKK3 (dickkopf Wnt signaling pathway inhibitor 3)
- C11orf71 (chromosome 11 open reading frame 71)
- GTF3C2 (general transcription factor IIIC subunit 2)
- BTD (biotinidase)
- ALG8 (ALG8 alpha-1,3-glucosyltransferase)
- CDH3 (cadherin 3)
- HSP90B1 (heat shock protein 90 beta family member 1)
- DICER1 (dicer 1, ribonuclease III)
- BCAN (brevican)
- MTCL1 (microtubule crosslinking factor 1)
- CORO1A (coronin 1A)
- ARRB2 (arrestin beta 2)
- FMO2 (flavin containing dimethylaniline monoxygenase 2)
- HEMK1 (HemK methyltransferase 1, mitochondrial release factors N(5)-glutamine)
- DECR2 (2,4-dienoyl-CoA reductase 2)
- HSPA1L (heat shock protein family A (Hsp70) member 1 like)
- NOTCH1 (notch receptor 1)
- PTMA (prothymosin alpha)
- ETV2 (ETS variant transcription factor 2)
- BRD3OS (BRD3 opposite strand)
- ESR1 (estrogen receptor 1)
- MELK (maternal embryonic leucine zipper kinase)
- PTK2B (protein tyrosine kinase 2 beta)
- ANKRD36BP2 (ankyrin repeat domain 36B pseudogene 2)
- NABP1 (nucleic acid binding protein 1)
- ATP13A1 (ATPase 13A1)
- RFC2 (replication factor C subunit 2)
- LOXL3 (lysyl oxidase like 3)
- DPT (dermatopontin)
- HNRNPH2 (heterogeneous nuclear ribonucleoprotein H2)
- CLEC16A (C-type lectin domain containing 16A)
- BIRC2 (baculoviral IAP repeat containing 2)
- BCL2L14 (BCL2 like 14)
- CDC5L (cell division cycle 5 like)
- PRCP (prolylcarboxypeptidase)
- FBXL12 (F-box and leucine rich repeat protein 12)
- LAP3 (leucine aminopeptidase 3)
- MLEC (malectin)
- REX1BD (required for excision 1-B domain containing)
- NUP93 (nucleoporin 93)
- GNAS (GNAS complex locus)
- CHRNA2 (cholinergic receptor nicotinic alpha 2 subunit)
- DNTTIP2 (deoxynucleotidyltransferase terminal interacting protein 2)
- GTF2H3 (general transcription factor IIH subunit 3)
- CEP76 (centrosomal protein 76)
- ATP11A (ATPase phospholipid transporting 11A)
- MAIP1 (matrix AAA peptidase interacting protein 1)
- RHOV (ras homolog family member V)
- AMT (aminomethyltransferase)
- AMZ2 (archaelysin family metallopeptidase 2)
- PPP2R5A (protein phosphatase 2 regulatory subunit B'alpha)
- ZNF586 (zinc finger protein 586)
- EPOR (erythropoietin receptor)

Down-regulated or lower (65):
SULT1E1, CRYZ, CALM1, TEX10, SYNRG, LHCGR, EPRS1, KRT16, CDC14B, FGA, NPEPL1, GM2A, HSPA13, JADE2, ACVR1B, CLOCK, AGPAT3, KCNF1, AP3S2, ANAPC5, ATP6V0E1, PPP6R1, PLEKHH3, CCDC40, DPF2,
DKC1, CCL5, GRN, RPA1, ZSCAN9, ENPP1, ZNF132, GAS1, DNAJC4, EPHX2, DTX2, NSDHL, GOLPH3, AKR1C1, UBE2L6, PSMD10, AOX1, CTTN, MECP2, ADK, IL6ST, KCNK7, IGFBP3, JMJD7, ABCE1,
ABCA6, ASPH, ARHGEF17, BABAM2, CCDC33, CREBBP, DYNLT3, PRDM16, CD164, HBB, CTSE, NPM1, NCAPD2, ABCA5, SPAG7

Gene set: CPC006 SW480 6H-BRD-K92317137-10.0
